# MANSC1

Organism: Homo sapiens
Source: Harmonizome dataset LINCS L1000 CMAP CRISPR Knockout Consensus Signatures
Set type: gene perturbation
Association: gene-gene associations by differential expression of gene A following perturbation of gene B
Measurement: gene expression by L1000 assay

MANSC domain containing 1 (NCBI Entrez Gene Database, 54682)

Increased expression (249):
SSBP2, SPRED2, G0S2, MAGEA3, PEG10, ASS1, PROM1, TGFB3, SELENOP, ZNF423, LTF, ARHGAP29, KRT19, MGLL, ANPEP, PRKAR2B, IER5, CD14, EFNB2, CYP1B1, AKR1C2, HMOX1, ATF3, SCGB1D2, CXCL13,
DUSP5, TWIST1, RYBP, DPYSL2, POSTN, CTSG, COG7, GADD45A, SPRY1, TENT5A, PRKCD, PCDH9, CCL13, AKAP12, MEIS1, WASL, ADGRG2, WSB1, PLPP3, IRS1, CTSA, KANK2, CLEC3B, SGCE, MGP,
NID2, LAMA2, MATN2, SDC2, MAB21L1, PLK2, ADAM9, ADGRL2, CLU, BST2, RGS16, THBS4, GNA11, RRAGD, MCOLN1, DDR2, FOXD1, ANGPT1, COL15A1, COL6A3, NBEA, DEFA4, STK26, PDGFC, MAGEA12,
RNASE1, MAOA, MMP9, SCGB2A1, GPNMB, FJX1, MYC, SLIT2, DCLK1, ASAP2, FLRT3, PEG3, SERPING1, TUBB2B, COL1A1, CHST15, H1-2, AHR, CAMP, MX1, COL3A1, H2BC5, PTK2B, FTH1, DMXL2,
RFTN1, CITED2, PELI1, PELO, POLR2D, RAMP1, PIP, TAGLN, ATP2B1, TBC1D9, NFATC3, FKBP1B, CCL8, DLK1, BTBD3, C5AR1, DPT, DYNLL1, SOBP, NFIC, CPM, SNAI2, H2BC12, AGAP1, LRPAP1,
BCL2L1, STARD13, KRT7, OXA1L, SPRY2, NUPR1, COL14A1, ITM2A, ASMTL, S100A9, KAZN, PDGFRB, ANK3, IGLL1, PLAAT3, NXN, MVP, SPINK2, PCDH17, TP53BP2, KCTD12, OSR2, SLC43A3, CXCL2, BHMT2,
CLDN5, PLXDC1, FUCA1, AKR1C1, PMP22, CYP1A1, TSPAN4, SKIC2, IL6, GALNT7, PDPK1, EHD2, CMAHP, SIDT2, SLPI, SPRY4, CBFA2T3, TENM3, TUBA4A, ISLR, CCL2, TEX30, GAREM1, CCND1, SIX2,
EGFL6, IFI27, HOMER1, CCNG2, IFI6, BRD4, GNAI1, PLXNB2, SULT1A1, MAP1B, FRS2, RIN2, IGF2BP3, CTSD, HLX, ALAS1, CDC42EP3, HSPA6, ANK2, NCF1C, CLGN, CFD, GAS1, RUNX1T1, SASH1,
PRSS12, IFT122, ZBTB16, RGL1, KRT23, CRYAB, S100A4, MUC16, EDNRA, TMEM176B, AZU1, TICAM1, MMP19, HTRA1, SERPINB2, MMP1, PFKFB3, SHOX2, FOLR2, CP, SLC7A7, ICAM2, LCP1, AMOTL2, C3AR1,
TMEM131L, DEFB1, PCOLCE, ITGAM, PDHX, ZNF91, IGF2R, GARS1, CRISPLD2, PUDP, SULT1A2, KLF5, CDR2L, ALOX5, CILP, CAPN6, PXMP2, MEIS2, SPATS2L, POU2AF1, CHI3L1, ZNF331, NPC1, MEG3

Decreased expression (250):
SRC, PI3, CDH1, EIF5A, IKBKE, SPRR3, SIRT3, S100A10, COPS7A, DPYSL3, ADD3, DUOX2, S100A7, MMP12, ECI2, FABP1, TFF1, PAK1, PTCH1, ACP3, SPOCK1, PRKCA, CEACAM7, MACF1, GZMB,
LXN, KRT13, PDZK1IP1, CSGALNACT1, NRGN, CEACAM5, LEFTY1, MAP3K5, IFITM1, SPINK5, ALDH5A1, SPRR1B, CEMIP, MDFIC, ANXA1, GPA33, KRT6A, SORD, TMEM158, SPINK4, ACSM3, SERPINB5, ZFP36L2, P2RY14, PCSK1,
CRYBG1, RHCG, ATP10B, IL27RA, CLTB, MAP7, PAH, RPP40, NTS, NME4, CLIC3, FERMT1, GZMK, KRCC1, AKAP7, STEAP1, KRT20, DEFB4A, CD9, NTRK2, SERPINA3, TMPRSS11E, NOX1, GLO1, PLS3,
DHRS3, DEFA6, TBL1XR1, GPR171, BPHL, SPRR2B, MYO1C, ITK, SLC2A4RG, GIPC2, PDE4B, PRF1, CD8A, KLK10, PTPRZ1, JCHAIN, GPX2, HOXB13, NUDT4, LRP4, CRCT1, ALDH1A1, SPINK1, ADGRE1, OIP5,
KLHL3, CDCA3, RCN2, PRAME, MMP7, SCNN1A, TFF3, IL20RA, PSAT1, AMZ2, CLCA1, TPM2, FGFR3, KLRF1, NFE2L3, KRT6B, AXL, GCLC, WDR7, SET, ABHD10, CFI, TRIM14, IL7R, KLRB1,
GRAMD1C, SERPINB9, TBX3, GPX1, NKG7, DEFA5, NUP37, NEDD9, GZMH, BTN3A1, BAALC, GSTA1, LGR5, IER2, NDRG4, MYCL, KLK13, HAL, PON2, TMPRSS11D, DKK3, TRIM22, ASCL1, HMMR, UGT2B15,
GNLY, KLRC3, CD2, GPD1L, POU4F1, SMAGP, WFDC1, TYRP1, VSNL1, APOL2, AQP3, FABP7, GSAP, PITX1, SELENOW, MYBL1, ATP9A, CD74, SPRR1A, CBR4, SIK1, MRPL39, TMED2, GSTO1, MICAL2,
DSG3, TRH, ZNF204P, PCCB, F12, TPD52, ADD2, GABRA5, TAPBP, FAIM, UNG, KLRK1, NEK2, AMACR, IL18R1, DIAPH2, DSG1, RFC2, ASF1B, SLC27A2, MGST2, CYP2B6, CHEK2, RAB29, THYN1,
SORBS1, FECH, CASP1, LTB, TPI1, PEBP1, RNASEH2A, NUSAP1, LMNB1, KRT5, APOBEC3B, L1TD1, CYP26A1, SPOCK2, HMOX2, MPZL2, SDC1, ACSL5, SPARC, BCL11A, DYRK4, DCXR, CD160, KLK6, PIGN,
UGT2A3, PSIP1, TPX2, ACADSB, FOXM1, MANSC1, ADGRG1, BCL2L14, WIF1, CWH43, PTPRO, CYP2A6, ALDH9A1, ALDH7A1, HELLS, PLAU, MAT2B, QPCT, F3, ASF1A, RRS1, CALR, CETN2, BMP7, PCP4

Link: https://ncbi.nlm.nih.gov/gene/54682
